# BRD-K13533483_-666_MCF7_6.0_h_10.0_um

Organism: Homo sapiens
Source: Harmonizome dataset LINCS L1000 CMAP Signatures of Differentially Expressed Genes for Small Molecules
Set type: small molecule perturbation
Association: gene-small molecule associations by differential expression of gene following small molecule perturbation
Measurement: gene expression by L1000 assay

Increased expression (66):
1060P11.3, ANXA5, ARF4, CDK2AP2, CREB3L2, CRELD2, CYB561, DDIT3, DDIT4, DNAJB9, DNAJC3, EDEM1, FKBP11, FKBP14, GFPT1, GLRX, HERC5, HERPUD1, HSP90B1, HSPA5, HYOU1, IFIT1, IFITM2, IFITM3, ISG15,
KDELR2, KDELR3, LDLR, MANF, MIA3, MT1H, MT1HL1, MT1X, MT2A, NANS, NUCB2, P4HB, PDIA3, PDIA4, PGM3, RARRES1, RPS11, S100A11, SDF2L1, SEC24A, SEC24D, SEC31A, SEC61A1, SERP1, SFRP4,
SLC1A4, SLC33A1, SLC35B1, SRPRA, SRPRB, SSR1, SSR3, TMED2, TMEM39A, TNFSF10, TNNT1, TXNIP, TXNL4B, UFM1, WFS1, WIPI1

Decreased expression (25):
ADM, AREG, CA2, CASP1, CCL20, CCND1, CD69, CHN1, CKB, CNN3, CXCL9, EPAS1, GJA1, GUCY1A1, GUCY1B1, KLK10, LAMP3, NELL2, PDE4B, RARRES2, RCAN2, RTN1, S100A8, S100A9, SERPINB9
